Blood Precursor Activates Vcam1 GSE127758 1
Mus musculus, Enrichr library RNAseq Automatic GEO Signatures Mouse

Study: GSE127758
Set type: genes differentially expressed between conditions of a GEO RNA-seq study

Up-regulated or higher (250):
Fermt3 Bco2 Anxa6 C1qtnf4 Abcc1 Fmo1 Mgst1 Cnksr1 Epb41l4a Pkp3 Pou2af3 Grina Lypd1 Stra6 Cyp26b1 Hnf1b Cfb Papss2 Acsl6 Gstt3 Gpc4 Tspo Pgf Serpini1 Aspa
Suclg2 Ric3 Ogfod3 Sil1 Aplp1 Abcg3 Idh2 Cbr3 Amd2 Antkmt BC107364 Serpina1d Bmpr1a Shtn1 Trim14 Scn1b Rasgrf2 Ifi211 Slc37a1 Ifi27l2a Per3 Nr1d1 Islr2 Sergef Ldhb
Fam81a Fn3k Ntn1 Tm6sf2 Ciart Uchl1 Diras2 H2-Q4 Gapdh Npr2 Flot2 Abca5 Gng7 Serhl Khk Tmem176b Aldh1a3 Plaat3 Nr1d2 Sncg Rab19 Vil1 Tuba4a Cyp1b1 Ass1
Tceal3 Dram1 Nmnat3 P2rx4 Rtn1 Adra2c St8sia2 C4b Gas2 Slc27a6 P4htm Eepd1 Zer1 L1cam Hdac9 Scpep1 Eml5 Fah Ramp3 Ccdc122 Gda Gstt2 Lyrm9 Ppl Tspyl4
Gstt1 Hsdl2 Islr Tm7sf3 Tmod2 Crlf1 Scara3 Bhmt2 Edn1 Coro2a Foxred2 1700025G04Rik Nsg2 Amd1 Ifi203 Sack1g Lgals3 Nrbp2 Zdhhc4 Nipal2 Slc16a3 Rragb Ache Rcn3 Avpi1
Tmem176a Bicd1 Tmem178 Trim2 Alpl Maob Mtbp Cirbp Abhd14b 1810010H24Rik Apbb1 Tpi1 Cd9 Mcub Stard10 Slc66a3 Suv39h2 Bnip3 Irf6 S100a6 Uap1l1 Arl2 Gstp2 Itgb5 Hacd4
Crip1 AC149090.1 Izumo4 Cryl1 Maneal C1ra Aph1b Trim30d Dbp Cyp4v3 H2-Q7 Hdgfl3 Tspan4 Slc67a1 Gca Zkscan2 Naaa Qpct Col8a1 Tppp3 Rcan2 Bhlhe40 Prune2 Iigp1c Prkcz
Clybl Sspn Nos1 Ddr1 Plcd1 Itgb4 Eif4e3 Clu Plcd3 Capg Fndc10 Pitpnm1 Aifm2 Cped1 Caln1 Svip Pgap6 Dusp14 Mogat1 Stmn2 Galk1 Pfkfb3 Ankrd37 Btbd19 Nr3c2
Timp2 Htatip2 Rbm3 Ntn4 Gnaz Nipsnap1 Akap7 H2-Q5 Asph Slfn10 Cpm Efemp2 Krt18 Dync2li1 Apol9b Cyp2e1 Dusp26 Mgp Gstp1 Mthfd1l Tef Slc9b2 Apol9a Plcg2 H2-Q6
Cystm1 Ankdd1b 2310030G06Rik Fhl1 Prodh Cp Adm Dnase1l1 Ttc8 Vamp2 Chic1 Scube2 Rdm1 Rnh1 Slc16a11 Haghl H2-K1 Chi3l1 Gspt2 Sp6 Ccdc120 Cdc50b Obscn Aif1l B3galnt1

Down-regulated or lower (250):
4933415A04Rik Abcc6 Abcg1 Abhd17c Adam17 Adamts10 Adamts4 Adamtsl2 Adgrl3 Afap1l1 Ahsa1 Ahsa2 Akap13 Ankrd13a Antxr2 Ap1s2 Apcdd1 Aplnr Arhgap18 Asb2 Asns Aspn Auts2 Bag2 Banp
Bcl2 Bend5 Bicd2 Bmal1 Bmp1 Bok C2cd2 Cacna1e Cacybp Carhsp1 Ccdc157 Ccnjl Ccny Cd55 Cdh2 Cdr2 Cds2 Cdyl2 Cebpg Cert1 Cish Cnn2 Col4a3 Colec12 Colgalt2
Coro1c Cry1 Dab2 Dact1 Dcbld1 Def6 Dll1 Dnaja4 Dok4 Dpp4 Efr3b Evl Fam124b Fam13c Fam171a2 Fermt2 Fkbp4 Flrt2 Flvcr2 Frmd4b Fyn Gab1 Galnt10 Gga2 Gmpr
Gna15 Gnai1 Gnb4 Gpr4 H2-T24 H2bc4 Haspin Heph Hmgcs2 Hsp90ab1 Hspa5 Hspa8 Hspb1 Hsph1 Ide Ipo9 Irf2bp2 Irf5 Itga4 Itga5 Itga8 Ivns1abp Jup Kcnj14 Kcnmb1
Kcnq4 Kdm5b Klk8 Kmt5a Kras Lamb1 Lman2l Lmf2 Lrp8 Lurap1l Lyn Magi3 Magix Map10 Map1b Map7d1 Mapk6 Marcksl1 Mau2 Meox1 Mest Mfsd2a Mlec Mmp15 Mrip-ps
Mtmr4 Mtmr6 Mxra7 Myadm Myo1b Myo1e N4bp2 Napepld Ndn Nectin3 Nid1 Nkd1 Nlrc3 Nol4l Nos2 Notch4 Nrep Nrp1 Nt5dc3 Oga Ogn Ophn1 Or51e1 Orai2 Palm
Pard6g Parp6 Pawr Pcdh12 Pcdh19 Pcx Phf10 Phf2 Phlda1 Plekha1 Plekhg1 Plod1 Plpp6 Pmepa1 Ppp4r1 Prkab1 Prkcb Prom1 Prr5 Ptges Ptpn9 Ptprd Pxdn Qki Racgap1
Rasgrp3 Rbm10 Rbms3 Rell1 Ret Rflnb Rftn2 Rgl1 Rin3 Rnpep Rras2 Rtp3 Sacs Samsn1 Scarb1 Schip1 Scmh1 Scn3b Sema3c Serpine2 Serpinh1 Sh3tc1 Sipa1 Sipa1l2 Slc1a1
Slc22a5 Slc25a38 Slc29a1 Slc31a1 Slc38a5 Slc39a10 Slc39a8 Slc44a5 Slc52a3 Slc5a3 Slc5a6 Slc7a8 Slc9a4 Slco2b1 Slfn3 Smarca2 Smox Smtn Sparc Spin1 St13 Stip1 Stx1a Tada2b Tbc1d14
Tdg Tgfa Thbd Tmem123 Tmod3 Tnfrsf21 Lcp1 Tprn Tpst2 Trib2 Trim24 Tshz1 Tspan14 Tspan18 Tspan5 Tuba1a Ushbp1 Usp7 Vwa1 Wscd1 Ybx3 Ywhah Zfat Zfp521 Zfpm1
